BRD-K28296557_Akt inhibitor IV_THP1_6.0_h_10.0_um
Homo sapiens, Harmonizome dataset LINCS L1000 CMAP Signatures of Differentially Expressed Genes for Small Molecules

Set type: small molecule perturbation
Association: gene-small molecule associations by differential expression of gene following small molecule perturbation
Measurement: gene expression by L1000 assay

Increased expression (217):
1060P11.3, A2M, ACP3, ADGRF5, ADGRG1, ADIRF, ALDH5A1, ALOX15B, AMIGO2, ANGPT2, APBB2, ARG2, ARID5B, ATF3, AUTS2, BCAM, BLNK, BMP4, BPHL, CA4, CACNA2D2, CALM3, CAMSAP2, CASP1, CASP10,
CAST, CCL2, CD24, CD38, CD74, CD9, CDC42EP3, CDC50B, CDH1, CFB, CHAC1, CHN1, COG7, COL1A2, COL4A5, COL4A6, COXFA4L2, CPE, CRABP2, CTNND1, DACH1, DENND1B, DEPP1, DIPK1A, DKK3,
DLK1, DOCK4, DPP4, EDN1, EDNRA, EFEMP1, EPAS1, ETS2, FGFR2, FGFR3, FILIP1L, FLOT1, FLT1, FN1, FRZB, FXYD6, FZD5, GAGE3, GAS6, GDF15, GJA1, GREM1, GUSBP11, H1-2, H2AC6,
H2BC5, H3C10, HLA-DQA1, HLA-DQB1, HSPA6, ID4, IDO1, IFI27, IFIT1, IGHM, IGKV4-1, IGL, IGLL3P, IL13RA1, IL7R, IPO13, IRAG2, ISYNA1, ITGA3, ITM2C, JCHAIN, JUN, JUP, KLHDC2, LDOC1,
LEFTY1, LMO3, LPAR6, LYPD1, MAN1A1, MAOA, MAP3K7CL, MDK, MECOM, MEIS2, MEST, MME, MSLN, MT1E, MT1F, MT1G, MT1HL1, MT1X, MYBL1, NAT8, NCKAP1, NEDD9, NELL2, NOL3, NPRL2,
NPTX2, NR2F1, NT5E, NUAK1, OLFM4, OSBPL10, P3H2, PARM1, PCK1, PCSK1, PDE9A, PDGFD, PDGFRA, PDPN, PEG10, PELI1, PGAP1, PIK3CA, PLA2G4A, PLEKHM1, PLPP3, PLVAP, POSTN, PPP1R3C, PRKCI,
PRUNE2, PSMF1, PTK2, PTN, PTP4A3, PTPRK, PTPRO, PXN, RAB21, RAI14, RAPGEF4, RCBTB2, RFNG, RGCC, RGS16, RGS5, RLN1, RNASE1, ROBO1, RTN1, RYBP, SCGB1D2, SCNN1A, SDC1, SEMA3C,
SERPINI1, SHB, SHC1, SLC14A1, SLC6A3, SLCO3A1, SNX13, SNX7, SOX13, SPATA7, SPINK1, SPRED2, SPRY1, SPRY4, SSPN, ST6GALNAC5, STON1, SULF1, TACC2, TBXA2R, TCEAL2, TDP2, TEK, TES, TESK1,
TFPI2, THBS1, TIMP3, TMEM158, TMEM176A, TMSB15A, TOX, TRDV3, TREM2, TRIB2, TRIM2, TSPAN12, VEGFA, XCL1, ZNF204P, ZNF331, ZNF395

Decreased expression (109):
- RPP38 (ribonuclease P/MRP subunit p38)
- GOLM1 (golgi membrane protein 1)
- PLAC8 (placenta associated 8)
- PPIF (peptidylprolyl isomerase F)
- PTDSS1 (phosphatidylserine synthase 1)
- AP1S2 (adaptor related protein complex 1 subunit sigma 2)
- TOP2B (DNA topoisomerase II beta)
- CD36 (CD36 molecule (CD36 blood group))
- KLF4 (KLF transcription factor 4)
- TSLIG3A (tRNA splicing ligase complex subunit 3A)
- ACACA (acetyl-CoA carboxylase alpha)
- PHYH (phytanoyl-CoA 2-hydroxylase)
- ATP6V0E2 (ATPase H+ transporting V0 subunit e2)
- MRPL23 (mitochondrial ribosomal protein L23)
- RCN2 (reticulocalbin 2)
- TMED3 (transmembrane p24 trafficking protein 3)
- CTSG (cathepsin G)
- FLT3 (fms related receptor tyrosine kinase 3)
- COBL (cordon-bleu WH2 repeat protein)
- QDPR (quinoid dihydropteridine reductase)
- PGRMC1 (progesterone receptor membrane component 1)
- AGT (angiotensinogen)
- SMCO4 (single-pass membrane protein with coiled-coil domains 4)
- ARL6IP5 (ARF like GTPase 6 interacting protein 5)
- MAPK6 (mitogen-activated protein kinase 6)
- RPS27L (ribosomal protein S27 like)
- NME4 (NME/NM23 nucleoside diphosphate kinase 4)
- ICMT (isoprenylcysteine carboxyl methyltransferase)
- ABHD2 (abhydrolase domain containing 2, acylglycerol lipase)
- JPT2 (Jupiter microtubule associated homolog 2)
- KIF5B (kinesin family member 5B)
- CPVL (carboxypeptidase vitellogenic like)
- UGCG (UDP-glucose ceramide glucosyltransferase)
- MAFB (MAF bZIP transcription factor B)
- RPS26 (ribosomal protein S26)
- CYP1B1 (cytochrome P450 family 1 subfamily B member 1)
- TNFRSF10B (TNF receptor superfamily member 10b)
- ASCC3 (activating signal cointegrator 1 complex subunit 3)
- SACS (sacsin molecular chaperone)
- CCNE2 (cyclin E2)
- TRAF3IP3 (TRAF3 interacting protein 3)
- RXYLT1 (ribitol xylosyltransferase 1)
- PIK3R1 (phosphoinositide-3-kinase regulatory subunit 1)
- ALCAM (activated leukocyte cell adhesion molecule)
- CTR9 (CTR9 component of Paf1/RNA polymerase II complex)
- GNAI2 (G protein subunit alpha i2)
- CYBA (cytochrome b-245 alpha chain)
- SORD (sorbitol dehydrogenase)
- MARCKSL1 (MARCKS like 1)
- CYFIP1 (cytoplasmic FMR1 interacting protein 1)
- MGST2 (microsomal glutathione S-transferase 2)
- SASH3 (SAM and SH3 domain containing 3)
- TCN1 (transcobalamin 1)
- SYNCRIP (synaptotagmin binding cytoplasmic RNA interacting protein)
- POLE2 (DNA polymerase epsilon 2, accessory subunit)
- HOXC6 (homeobox C6)
- NUP98 (nucleoporin 98 and 96 precursor)
- NUP210 (nucleoporin 210)
- KLC1 (kinesin light chain 1)
- LPL (lipoprotein lipase)
- SLC39A14 (solute carrier family 39 member 14)
- ANXA6 (annexin A6)
- MSRB2 (methionine sulfoxide reductase B2)
- KRT10 (keratin 10)
- ZNF106 (zinc finger protein 106)
- LTF (lactotransferrin)
- PRMT1 (protein arginine methyltransferase 1)
- UBE3C (ubiquitin protein ligase E3C)
- DIMT1 (DIM1 rRNA methyltransferase and ribosome maturation factor)
- CXCL8 (C-X-C motif chemokine ligand 8)
- AFG3L2 (AFG3 like matrix AAA peptidase subunit 2)
- MYC (MYC proto-oncogene, bHLH transcription factor)
- ME1 (malic enzyme 1)
- ZC3H13 (zinc finger CCCH-type containing 13)
- ACSL1 (acyl-CoA synthetase long chain family member 1)
- CD151 (CD151 molecule (Raph blood group))
- CRIP1 (cysteine rich protein 1)
- SLC27A2 (solute carrier family 27 member 2)
- IQGAP2 (IQ motif containing GTPase activating protein 2)
- RAD23B (RAD23 nucleotide excision repair protein B)
- PROM1 (prominin 1)
- SLC7A6 (solute carrier family 7 member 6)
- STOM (stomatin)
- ACAT1 (acetyl-CoA acetyltransferase 1)
- CDC123 (cell division cycle 123)
- GRWD1 (glutamate rich WD repeat containing 1)
- AK1 (adenylate kinase 1)
- PDLIM2 (PDZ and LIM domain 2)
- TXNL4A (thioredoxin like 4A)
- ZBTB18 (zinc finger and BTB domain containing 18)
- PRKCD (protein kinase C delta)
- MED1 (mediator complex subunit 1)
- BMI1 (BMI1 proto-oncogene, polycomb ring finger)
- PRKCB (protein kinase C beta)
- PLTP (phospholipid transfer protein)
- CXCL5 (C-X-C motif chemokine ligand 5)
- HTATIP2 (HIV-1 Tat interactive protein 2)
- RUNX1 (RUNX family transcription factor 1)
- ARFIP2 (ARF interacting protein 2)
- ARHGEF6 (Rac/Cdc42 guanine nucleotide exchange factor 6)
- RAB4A (RAB4A, member RAS oncogene family)
- GAS7 (growth arrest specific 7)
- CHPT1 (choline phosphotransferase 1)
- NOTCH2 (notch receptor 2)
- SLC43A3 (solute carrier family 43 member 3)
- ANXA5 (annexin A5)
- GALNT7 (polypeptide N-acetylgalactosaminyltransferase 7)
- RFK (riboflavin kinase)
- KAZN (kazrin, periplakin interacting protein)
